# Retina Conditional Knockout Uxt GSE143281 1

Organism: Mus musculus
Source: Enrichr library RNAseq Automatic GEO Signatures Mouse
Set type: genes differentially expressed between conditions of a GEO RNA-seq study

Up-regulated or higher (250):
2310011J03Rik, Abcb8, Acad10, Adap2, Adi1, Ak3, Akap19, Akip1, Apoc2, Arhgap4, Arln, Art4, Atf1, Atf3, Atg5, Atg7, Atp6v0e, Aup1, Bag1, Bag2, Bag4, Baiap2l1, Bet1, Bglap3, Bri3bp,
Btd, Ca12, Ca4, Cables1, Casp9, Ccdc25, Ccdc91, Ccl28, Ccni, Cd2ap, Cdc42bpg, Cdc42ep5, Cdc42se1, Chd9, Chmp1a, Cinp, Cish, Clmn, Cln8, Cmtm4, Cnot12, Coa6, Cobl, Col6a4, Commd6,
Copg2, Cpne8, Cr1l, Crot, Cstf3, Ctf1, Cyb561, Cyb5b, Cyp4a10, Cyp4a32, Dazap2, Dcst2, Dennd11, Dennd4c, Depp1, Dera, Derl2, Dhrs7b, Dipk1b, Dpyd, Dynap, Eeig1, Ehhadh, Epb41l4b, Erlin1,
Etfdh, Eya2, Fadd, Fam241b, Fitm2, Flnb, Fmo4, Fosb, Gadd45g, Galc, Gclc, Gdpd3, Ggnbp1, Gid4, Glyctk, Gm9451, Gnptab, Gpbp1l1, Gramd4, Grb14, Helz2, Hephl1, Hivep1, Hspa9, Hyal1,
Ier2, Il10rb, Il1r1, Ippk, Iqgap2, Irgq, Isyna1, Itga6, Jak3, Josd1, Keap1, Kif27, Kmt5a, Kxd1, L2hgdh, Lcn2, Lman2, Lonp1, Lrrc8d, Lrrk2, Lzts2, Mat2b, Mcur1, Mesp2, Mettl27,
Mgst2, Mia2, Micall2, Miga1, Mindy1, Mphosph6, Mrps18b, Mta3, Mtus1, Mvd, Mycbp, Myd88, Myo1c, Nagpa, NAT6, Nat8f2, Nr1i2, Nr4a2, Tec, Nsdhl, Nsun7, Ogfod3, Osbpl3, Papss2, Pctp,
Pcyox1, Pex13, Pgrmc2, Pgs1, Phb1, Plcb3, Plpbp, Pml, Pmm2, Ppfibp1, Ppp2r1b, Prkag1, Prkci, Prrg2, Prss56, Prxl2c, Psenen, Rab33b, Rab9, Rad51d, Rasl12, Rdh7, Rela, Retsat, Rhbdd1,
Rin2, Rnf103, Rnf111, Rnf130, Rnf135, Rnf167, Rnf43, Rnpepl1, Rpia, Rps6ka1, Rtf2, Runx1, Rxra, Sars1, Sec63, Sectm1a, Sema4b, Sepsecs, Shkbp1, Siae, Skint5, Slain2, Slc16a13, Slc17a5, Slc29a3,
Slc35c1, Slc35d1, Slc52a2, Slc67a2, Slc72a1, Snap29, Snx9, Sowahc, Spg21, Srpra, Suclg2, Sult2b1, Supt3, Susd6, Tbc1d2b, Tfap2c, Timm22, Tlnrd1, Tm9sf2, Tmco1, Tmed5, Tmem102, Tmem70, Tmem97, Tnfrsf1a,
Tnk1, Trap1, Triap1, Trub2, Uchl3, Ugt1a7c, Upk1a, Usf3, Vac14, Vat1, Vps4b, Vps54, Vsig10, Vstm5, Wdr91, Whamm, Xkr9, Yrdc, Zfand2b, Zfp239, Pex1, Zfp667, Zfp703, Zfp809, Zmpste24

Down-regulated or lower (250):
Syngap1, Shank1, Mast1, Zscan18, Srcin1, Kif5c, Dpp10, Lonrf2, Bmal1, Gp1bb, Gja1, Dab1, Hmgcll1, Nrxn1, Cers1, Phc2, Med24, Tafa2, Kcnd3, Clasp1, Slc6a1, Tnrc6c, Clasp2, Apbb1, Magi2,
Ncam1, Rab6b, Brsk1, Iglon5, Septin3, Nsg2, Ndn, Cfap69, Celf6, Gba2, Slc1a3, Cacna2d2, Slit2, Gnal, Celf4, Gprasp1, Celf3, Slitrk2, Cacng2, Pcdh10, Mapk8ip3, Rab39b, Dner, Tmem231, Gria4,
Ptprd, Pfn2, Ppp1r9b, Map1b, Pcbp4, Erc2, Rundc3a, Epb41l3, Chrnb2, Coro2b, Tspoap1, Tmem240, Septin5, Rtn1, Cacng3, Phf21b, Eml5, Ccdc157, Agap1, Samd14, Ptprt, Cacna1g, Stk36, Scg3, Syt11,
Pcbp3, Map9, Slc38a1, Ampd2, Iffo1, Vipr2, Ppp1r1a, Crtc1, Aplp1, Anks1b, Calm3, Caskin1, 9330132A10Rik, Tspan3, Gm5124, Plekha1, Celf2, Fam227a, Camta1, Bcat1, Lhfpl4, Thra, Gng4, Map6, Klc1,
Grm7, Tenm2, St18, Asap2, Csdc2, Jmjd1c, Gpsm1, Tdrd9, Tubb4a, Tmem35a, Carmil3, Msi1, Otx2, Prrt4, Atcay, Igsf11, Kif3c, Ube2ql1, Orai2, Sobp, Grik2, Hecw1, Phactr1, Gpm6b, Rtl6,
Cadm3, Lrp8, Rab9b, Olfm1, Tmx4, Cacna1a, Hpca, Braf, Nacad, Nefm, Adgrb3, Adam23, Ralgps1, Cadm1, Cacna1b, Mcf2l, Lmtk3, Pcdh7, Lrfn5, Cacna1e, Dpysl2, Bex2, Gng3, Gdap1l1, Galnt17, Nefl,
Nrxn2, Pou3f3, Dennd5a, Shisal1, Nlgn2, Cacna1h, Alg2, Gpr162, Srrm4, Zfhx2, Lingo1, Cxxc4, Glra2, Parp6, Fam222a, Tmem178b, Lrch3, Zfp516, Sptan1, Pcdh8, Krabd3, Gabbr1, Kifap3, Irx6, Tdrkh,
Gpm6a, Pcdhac2, Plxna2, Gdap1, D630045J12Rik, Syt7, Wasf3, Nhlh2, Zfp523, Zfp536, Gpat4, Mturn, Cbln2, Clip3, Stmn3, Reln, Fez1, Plppr2, Fam131b, Neurod1, Dscam, Vstm2l, Kctd8, Apc2, Plppr5,
Scrt1, Praf2, Csmd2, Iqce, Sall2, Slc6a15, Nrg3, Fam168a, Ddah1, Wdr19, Rorb, Gtf2ird1, Brinp1, Hdx, Mzf1, Prr35, Elavl2, Tmod2, Inpp5f, Tram1l1, Pomt2, Cdh22, Bmerb1, Mapt, Nanos1,
Zfp37, Jph4, Trib2, Ubash3b, Abi2, Celsr3, Nlgn3, Klhl8, Brsk2, Ckb, Pip5k1c, Dzip3, Kif1a, Cfap251, Mtss2, Uchl1, Chd7, Abcc5, Celf5, Qsox2, Fbxo41, Gpr85, Ttbk1, Cyrib

Study: GSE143281
